Organism: Homo sapiens
Source: Enrichr library LINCS L1000 Chem Pert
Set type: genes differentially expressed after treatment with a drug or compound
Resource: https://clue.io/

Up-regulated or higher (90):
AASS, ABCA4, ADCY2, ADH5, ADSL, AFF1, AKR1B1, AKT1, AP2S1, APOE, ARFGAP1, ARHGAP19, ARHGAP35, ARHGEF3, ARID1A, ATP11A, ATXN2L, B9D2, BIRC2, BRAP, CALU, CCDC144A, CCR9, CDKL3, CDKN2D,
CEP104, CEP76, CLDN7, COLQ, COPZ2, CPD, CRELD2, CRLF2, CRTC1, DCUN1D4, DGCR11, DICER1, DLEC1, DR1, EDA, ERG, ESR1, FAIM, FANCI, FBXL12, FN1, FOXG1, GHR, GLP2R, GNL2,
GPR22, GRN, HEMK1, HLF, HLTF, HNF4G, HOMER2, HSD17B11, IER3IP1, IGHM, ISYNA1, JPT2, KAT7, KCNF1, KHDRBS3, KIF5C, LAP3, LDB1, MNAT1, NOSIP, NR0B1, NR0B2, NRG1, PAX4, PLCE1,
PLS1, PRY, PTK2B, RAD50, RAP1GAP, RHOV, SHB, SYK, TANK, UBE2C, UBQLN2, UTP14A, VWA7, ZNF821, ZNF83

Down-regulated or lower (48):
- SERPINA6 (serpin family A member 6)
- COPS8 (COP9 signalosome subunit 8)
- APPBP2 (amyloid beta precursor protein binding protein 2)
- TIMM10B (translocase of inner mitochondrial membrane 10B)
- CROCCP3 (CROCC pseudogene 3)
- STAT5B (signal transducer and activator of transcription 5B)
- CLEC1B (C-type lectin domain family 1 member B)
- APBA2 (amyloid beta precursor protein binding family A member 2)
- CEP135 (centrosomal protein 135)
- GATA3 (GATA binding protein 3)
- RUVBL1 (RuvB like AAA ATPase 1)
- TASOR (transcription activation suppressor)
- OXCT1 (3-oxoacid CoA-transferase 1)
- NRIP2 (nuclear receptor interacting protein 2)
- COPS7B (COP9 signalosome subunit 7B)
- BID (BH3 interacting domain death agonist)
- ADGRE5 (adhesion G protein-coupled receptor E5)
- NPRL2 (NPR2 like, GATOR1 complex subunit)
- DNPH1 (2'-deoxynucleoside 5'-phosphate N-hydrolase 1)
- H2AC16 (H2A clustered histone 16)
- KIF14 (kinesin family member 14)
- KNOP1 (lysine rich nucleolar protein 1)
- ALOX5AP (arachidonate 5-lipoxygenase activating protein)
- EID1 (EP300 interacting inhibitor of differentiation 1)
- EGFR (epidermal growth factor receptor)
- MPP3 (MAGUK p55 scaffold protein 3)
- GRIN1 (glutamate ionotropic receptor NMDA type subunit 1)
- NRIP3 (nuclear receptor interacting protein 3)
- DYNLT3 (dynein light chain Tctex-type 3)
- AOX1 (aldehyde oxidase 1)
- GABRR2 (gamma-aminobutyric acid type A receptor subunit rho2)
- AICDA (activation induced cytidine deaminase)
- IGF2R (insulin like growth factor 2 receptor)
- CTNNAL1 (catenin alpha like 1)
- INPP1 (inositol polyphosphate-1-phosphatase)
- CHL1 (cell adhesion molecule L1 like)
- KRT19P2 (keratin 19 pseudogene 2)
- DRAP1 (DR1 associated protein 1)
- CNIH1 (cornichon family member 1)
- NGRN (neugrin, neurite outgrowth associated)
- ALDH9A1 (aldehyde dehydrogenase 9 family member A1)
- ABCE1 (ATP binding cassette subfamily E member 1)
- RPN1 (ribophorin I)
- CPSF7 (cleavage and polyadenylation specific factor 7)
- ALDOA (aldolase, fructose-bisphosphate A)
- CLEC2B (C-type lectin domain family 2 member B)
- PEX11A (peroxisomal biogenesis factor 11 alpha)
- DPY19L2P2 (DPY19L2 pseudogene 2)

Set: CPC010 A375 6H-BRD-K78385490-10.0
